Organism: Rattus norvegicus
Source: Enrichr library DrugMatrix
Set type: genes differentially expressed in rat or human cells and tissues after a compound
Resource: https://ntp.niehs.nih.gov/drugmatrix/

Up-regulated or higher (301):
Abca8a, Acaa2, Ackr3, Acp5, Adam15, Adamtsl2, Adamtsl4, Adgre5, Adora3, Aif1, Akr1a1, Akr1b1, Aldh3a2, Alpk3, Anapc11, Ap2m1, Apoe, Arhgap39, Arid2, Asxl1, Atp1b1, Atp6v1c1, Banf1, Bin1, Bri3,
Bsg, Btf3, C1qa, C1qb, C1qc, C1s, Calm2, Capg, Capn15, Cavin1, Cavin2, Cavin3, Ccdc47, Ccl6, Cd14, Cd5, Cd53, Cd63, Cdc42, Cdh1, Cdk19, Cdkn1a, Cebpd, Churc1, Cib1,
Cisd1, Clic2, Clu, Cnp, Cnpy3, Col4a1, Col6a1, Copb2, Cops4, Cops9, Cotl1, Cox7a2l, Cp, Cstb, Ctla2a, Ctsc, Ctsf, Ctss, Cuta, Cxcl10, Cxcl12, Cxcl9, Cyp4b1, Dab2ip, Dapk1,
Ddi2, Ddx6, Degs1, Dnase1l3, Dnpep, Dpp4, Dpp7, Dus1l, Dusp2, Dusp3, Ece1, Ehd2, Eif3g, Eif5, Enc1, Ephx1, Fabp4, Fam3a, Fbxw11, Fcgr3a, Fcgrt, Fcna, Fermt3, Fgl2, Fkbp5,
Gars1, Ggh, Git2, Glod5, Glul, Gnb1, Gpihbp1, Gpsm3, Gpx3, Gsta3, Gstp1, Gstt3, Hck, Hexa, Hmga2, Hmox1, Hnrnpa1, Hrg, Hspa5, Hspa8, Htra1, Ifngr1, Igfbp3, Il16, Il18,
Inhbe, Isyna1, Itgb2, Itm2c, Kansl2, Kcna2, Pnp, Lamp1, Lamtor1, Lamtor2, Laptm4b, Laptm5, Lat, Lck, Ldha, Ldhb, Lgals3, Limd2, Lmcd1, LOC100910973, LOC120101643, LOC494529, LOC498277, Lrg1, Lrp1,
Ltbp4, Ly86, Lypla2, Maf, Man1c1, Mapk14, Marchf6, Med1, Mfge8, Mgat3, Mgmt, Mgp, Mmp2, Mrfap1, Mrpl17, Mrps5, Mtarc2, Mtmr10, Mtrf1l, Myo9b, Ndufs7, Nek7, Nfe2l2, Ninj1, Nlgn2,
Npc2, Nptxr, Npy, Ntmt1, Pecr, Per1, Pgam1, Pgap6, Pgm5, Phlda3, Phldb1, Pik3cd, Pklr, Plaat3, Plac8, Plbd2, Plcg1, Pmvk, Pnpla2, Pnrc1, Pold4, Polr1h, Ppp1ca, Ppp2cb, Ppp3ca,
Prdx1, Prkd3, Psma1, Psma6, Psmb10, Psmb3, Psme1, Ptprj, Pts, Pttg1ip, Ramp2, Rapgef5, Rarres2, Rere, Rheb, Rhot1, Rnase4, Rpl21, Rpl23, Rpl32, Rpl39, Rpl6, Rps19, Rps3a, Rps6,
Rraga, RT1-DMa, S100a9, Scn4a, Scn7a, Selenop, Sema6b, Septin1, Septin4, Septin9, Serp1, Serpina3n, Serping1, Sert1, Sesn1, Shank3, Shisa5, Slc40a1, Slc48a1, Slc50a1, Slco2b1, Slpi, Smim7, Snn, Snx33,
Snx5, Xdh, Sparcl1, Spic, Sptbn1, Srsf5, Stat3, Stimate, Stt3b, Sub1, Sulf2, Sult1a1, Sumo3, Tacr1, Taldo1, Tbc1d2b, Tgfb3, Tgfbr1, Tgm2, Timp2, Tjp1, Tmem176a, Tmem43, Tmem50a, Tmt1a,
Tnip1, Tns1, Trap1, Trappc6a, Tsc22d1, Tsc22d3, Tspan3, Tuba1b, Txn1, Txnip, Tyrobp, Ubl3, Use1, Uso1, Vcam1, Vmp1, Vps29, Vsir, Wdr1, Wipf1, Yipf1, Ythdf3, Zeb1, Zfp36, Zfp36l1,
Zfp36l2

Down-regulated or lower (299):
Abcb10, Abcb6, Abhd8, Abi3bp, Abtb1, Acox3, Acyp1, Akap4, Akt2, Alad, Alas2, Alox15, Amfr, Amy2-ps2, Ankrd13c, Anp32e, Anxa1, Arf4, Arf5, Arhgap11a, Arhgdib, Asic3, Asns, Atosb, Atp1a3,
Atp6v0b, B3GNT1, Baat, Bcas2, Bnip3l, Bpgm, Bzw1, C1h9orf40, Ca2, Carhsp1, Ccna2, Ccni, Cd37, Cd40, Cd44, Cd74, Cdc25b, Cdc45, Cdca4, Cdca8, Cdk1, Cdkn2c, Cdr2, Cela1, Cenpt,
Cfl1, Ckap5, Cks2, Clcn1, Clec4a3, Clk3, Clps, Clta, Cmpk1, Cndp1, Cpa1, Cpb1, Cpeb4, Creg1, Crlf3, Ctbp1, Ctrl, Ctse, Cxhxorf38, Cxxc5, Cyb5a, Ddx24, Dek, Dennd5a, Dhrs1,
Dhrs11, Dlgap5, Dnajc8, Dnajc9, Dohh, Dusp7, Dut, Eef1e1, Eef2, Eif4a1, Eif4e2, Eif4g2, ELA2, Eln, Emb, Ewsr1, Exoc3l4, Fam117a, Fam174a, Fam89b, Fbln5, Fcmr, Fcnb, Fech, Fen1,
Flna, Fn3k, Fth1, Furin, Gadd45a, Gata1, Gclm, Gda, Gdi2, Ghdc, Gp2, Gpcpd1, Gsta2, Gypc, H2ax, H2az2, Hal, Haus4, Hdac1, Hemgn, Hipk1, Hk1, Hmbs, Hmgb1, Hmgb2,
Hnrnpf, Hnrnpk, Hnrnpm, Hprt1, Hspe1, Ifrd2, Incenp, Irf9, Isca1, Jchain, Kcnj8, Kcnn4, Kel, Khk, Kifc1, Klc4, Kmt5a, Lbr, Lcp1, Ldhal1, Lgals3bp, Lig1, LOC120102456, LOC641523, LOC685548,
Lrba, Lyl1, Lyz2, Marcks, Mcm5, Memo1, Minpp1, Mki67, Mknk1, Mkrn1, Mmp14, Morc3, Mpp1, Mpst, Mta2, Mthfd2, Myadm, Mybl2, Mycbp2, Myh9, Nap1l1, Ncapd2, Ndufv2, Nedd4l, Nfe2,
Nop58, Npm1, Nudt21, Nup210, Nxt1, Pabir1, Pcbp1, Pck2, Pcyt1a, Phf2, Phospho1, Pkd2, Pla2g1b, Pld2, Pnrc2, Pon2, Popdc2, Ppp1cb, Ppp1r9b, Prc1, Prdx2, Prelid1, Prf1, Prg2, Prpf38a,
Prph, Prpsap2, Psma2, Psma5, Psmc2, Ptcd3, Ptpa, Ptpn6, Ptpn7, Ptprc, Rab29, Racgap1, Rack1, Rai14, Ran, Rbm3, Rec114, RGD1561181, RGD1564906, Rgr, Rmnd5a, Rnf10, Rpl10a, Rpl12, Rpl29,
Rpl35a, Rpp14, Rps10, Rps11, Rps15, Rps17, Rps20, Rps7-ps20, Rps8, Rpsa, Rrm1, Rrp7a, Rsad2, S100a4, S100b, Selenow, Setd1a, Sf3b3, Shmt2, Slc16a1, Slc6a18, Slc7a12, Smco4, Smox, Snrpel1,
Snx3, Son, Sparc, Srd5a3, Stap1, Stat2, Stmn1, Stmp1, Stradb, Sycn, Tagln, Tardbp, Tcp1, Tcp11l2, Tfrc, Thada, Thpol1, Tln2, Tmcc2, Tmed2, Tmem14c, Top1, Tp53, Tpm2, Tpm4,
Tpt1, Trak2, Tspan8, Tubb4b, Tubb5, Uba2, Ube2b, Ubqln4, Ucp2, Uqcrh, Urod, Usp7, Vapb, Vdac3, Vps51, Wbp2, Wtap, Xab2, Xpo7, Ybx3, Ypel3, Ypel4, Zc3h15-ps3, Zfp451

Set: Mitomycin C-1.7 mg/kg in Saline-Rat-Spleen-5d
